# TNFRSF1A

Organism: Homo sapiens
Source: Harmonizome dataset LINCS L1000 CMAP CRISPR Knockout Consensus Signatures
Set type: gene perturbation
Association: gene-gene associations by differential expression of gene A following perturbation of gene B
Measurement: gene expression by L1000 assay

tumor necrosis factor receptor superfamily, member 1A. The protein encoded by this gene is a member of the TNF-receptor superfamily. This protein is one of the major receptors for the tumor necrosis factor-alpha. This receptor can activate NF-kappaB, mediate apoptosis, and function as a regulator of inflammation. Antiapoptotic protein BCL2-associated athanogene 4 (BAG4/SODD) and adaptor proteins TRADD and TRAF2 have been shown to interact with this receptor, and thus play regulatory roles in the signal transduction mediated by the receptor. Germline mutations of the extracellular domains of this receptor were found to be associated with the autosomal dominant periodic fever syndrome. The impaired receptor clearance is thought to be a mechanism of the disease. [provided by RefSeq, Jul 2008] (NCBI Entrez Gene Database, 7132)

Increased expression (250):
GRIA2 FGFR3 SLC37A4 COL4A5 GREB1 FRZB ALCAM GATA3 CDH1 ESR1 ST6GALNAC2 TGFBI PTGDS ALDH1A2 DACH1 EFNB2 CPS1 PUDP KANK2 FZD2 PPA2 CYP1B1 PDGFA MICAL2 TBC1D9
PALLD SPINT2 NLRP2 DDAH1 CDCA4 CD320 SYT1 OSBPL10 TGM2 BTBD3 ELOVL6 ACP5 PLAT MIOS IGFBP2 C2CD5 NR2F2 SCUBE2 METRN ARHGAP29 C4BPA DKK1 CBX3 MYH11 FGF13
PDGFRA MTCL1 AKR7A2 NR2F1 LGALS1 SPOCK1 AGR2 OLFM4 PLN ADCY9 HSPA2 STC2 DUSP7 SUV39H1 USP7 AHSP EIF3B SERINC5 RAPGEF5 CDH3 RNASE1 PFKM LAMA5 GGCT AGL
ARL4A MICU2 ZNF217 KYAT3 POLR1D SLC7A5 HMG20B DEPTOR GUSB PHTF2 NEDD9 PLXNC1 LAMC1 TSPAN4 HMGB1 NPY1R P2RX5 NOTCH3 MED13L RAD23B TUBG1 FKBP1B MFHAS1 AMIGO2 SKIC8
CLU PHF20 PRPS2 FUT8 TMEM106B ARNT2 TBL1X ADIRF FBLN1 MAOA PRKACB TRIM28 CDC20 NUDCD3 SLC7A8 ITGAE CHN2 NETO2 LBR IRS1 EIF2AK2 CYP4B1 LPAR1 CHERP TFR2
PRKCZ COXFA4 COL14A1 HNRNPL PNKP AGTR1 CCNF NUTF2 THOC7 QPCT TNFRSF21 RBPMS SH3BGRL CRISPLD2 COL4A6 TMEM176A CERK SEMA3F TRAK2 RTN1 MELK CTSK ITGA8 TNS3 TSPAN5
GUCY1A1 KLF5 GREM1 CDKN1B BANK1 MCOLN1 SNAI2 BCAT2 NES SLC17A3 PLA2G7 NAA15 ABCA2 GEM ANP32E IFI6 NIPSNAP2 MOSPD1 LSM2 AQP3 OGDH SORBS2 LDB3 ENTPD1 MFAP3L
KIAA0930 SPON2 HNRNPH2 ALAS2 CXCL14 CPB1 FBLN5 GNG10 PRKDC PPM1H ADAM9 RELB TMEM158 LPCAT1 P3H4 MYO1D ENOPH1 DES PDLIM3 PDLIM2 TCIM SLC47A1 EML2 EPB42 CREBBP
IGF2BP3 CYP2B6 CACNA2D2 ARHGAP5 NUP43 POMZP3 MACROD1 IMPDH2 TCL1B CYCS UPK1A VDAC3 TSC22D2 EIF5A PSMA4 CLIC5 TMSB15A TMEM106C DYNC1LI1 EDNRA PNMA8A ID1 ARHGEF10 AURKA MTHFD1
SLC16A6 ZMYM2 SPRY1 MAP7 DCLK1 SLC6A8 CDK19 NEK2 GOLGA8H RHOD SLC19A2 WFDC1 ASPN FZD5 DNAJC12 PTCH1 TEAD3 TMCC2 NNMT OSR2 ESPL1 CXCR4 ENPEP ENPP4 HES1

Decreased expression (250):
FCGBP, HSPA1A, CXCL8, TNFSF10, CSTA, IFI44L, GOLT1B, SLC1A1, FRS2, POLR2D, S100A7, TNFSF4, SERPINB2, SELENOP, TSPAN8, IFI44, GARS1, HSPA6, MT1E, MT1X, S100A9, ID4, GUCY2C, KRT15, TFPI2,
PRKAR2B, CCL20, KCTD12, KDM3A, PI3, KLF6, ATF3, TRIM22, SLC2A3, STK10, LCN2, AKR1B10, KRT5, HLA-F, PITX3, BHLHE41, B4GALT5, SPRR2B, TCTA, ACD, BAALC, CLEC2B, PXDN, TM4SF1, MT1H,
SIRT3, EMP1, POSTN, PTTG1IP, DHRS2, MT1M, GBP2, FERMT1, MT1G, CCR7, MT2A, MVP, CRYAB, RHOB, SYBU, DEFB1, F3, PTBP3, HACD3, KIF14, SOX11, CHP1, GADD45A, LYZ, ITGA6,
GNA13, ADIPOQ, MT1HL1, DDX11, EIF5, S100A10, ITGB2, YIPF5, DHRS9, MAP1LC3B, HLA-B, RTN4, BEX4, RPS4Y1, AZU1, UCHL1, LGALS4, RGS1, TGFBR3, MCL1, MEN1, CX3CL1, MX2, AZGP1, IL15RA,
TNFAIP3, CFD, SLC9D1, ZFPM2, JAK1, AKR1C2, PEG10, ARL14, MAL, ALOX5AP, MBNL2, HEY1, CITED2, YWHAZ, BCAT1, CANX, TMEM135, SLC12A8, FOSB, PSMB8, HERPUD1, ACOX2, CD14, CD74, MAFF,
LGALS3BP, CXCL11, DHDDS, PMAIP1, GRAMD2B, BTG3, TMEM230, LPIN1, TIMP4, SAMD9, LAMP3, CD164, DNAJB9, ZFP36, EXOC5, SLC1A4, KRT6A, HSPB1, CD69, ISG20, AHCYL1, KLF2, FERRY3, EPB41L3, TCN1,
OPHN1, VNN1, SERPINA3, MX1, PPP1R15A, ASPH, PIK3CD, TNFRSF10B, CXCL3, AKAP9, STATH, CD53, PBX3, ADIPOR2, RPS6KA3, HCP5, ST3GAL6, MLXIP, CCN2, SLC7A11, ZFAND5, NDFIP1, SLC35G2, IL1R2, IRS2,
HOXB2, DNAJA1, EGR2, CGRRF1, CALR, KHDRBS3, IFIT1, LAMB3, ZC3HAV1, GSDMB, IFI27, CXCL2, ZYX, BTG1, IKBKE, IFRD1, SNTB1, LTF, PEG3, DCK, RFTN1, MYO1C, GFPT2, KYNU, CIDEC,
SMCO4, KPNA4, IL17RA, CD59, HLA-C, SPATA20, CFLAR, CFAP20, MMP10, DOCK2, PKM, NDRG1, ATP8B4, IL1B, ATP6V0E1, MUC5AC, TBC1D4, TRAF1, GABPA, GPR183, SPRR3, HLA-DPA1, POU4F1, NQO1, ZMYND11,
TSPAN1, ELL2, ZNF195, SPRR1B, ROBO1, BBOX1, ASXL2, LAMC2, CD52, CHMP1B, TNIP1, SQSTM1, BCL11B, SAMSN1, CLDN8, MRPL13, CYP17A1, PSAP, DIRAS3, GLRX, RFX5, CLIC4, IL1RN, KDM5A, GPSM3

Link: https://ncbi.nlm.nih.gov/gene/7132
